LJP005 MCF10A 3H-erlotinib-3.33
Homo sapiens, Enrichr library LINCS L1000 Chem Pert

Set type: genes differentially expressed after treatment with a drug or compound
Resource: https://clue.io/

Up-regulated or higher (74):
MMP7, TFPI2, TPBG, H2BC12L, KLHDC10, ANXA4, ESR1, MLLT3, ID2, GPNMB, FGFR3, AKR1B10, KRT19, PENK, XIST, HSPB8, BTG1, ID1, PBX1, VAV3, ZW10, HOOK2, PRUNE2, H2BC12, CEBPA,
SPON2, EXPH5, AKR1C1, POSTN, KLF4, WDTC1, NLRP2, KAT6A, SLC1A1, AKR1C2, SKIC8, PIK3C2B, SESN1, UCHL1, CPM, TSPAN13, PDCD4, GPC4, TSC22D3, GPX4, CXCL5, ZSCAN18, PGCKA1, ASS1, RETREG1,
IGFBP5, CYBA, DOK4, RGS2, PLAC8, PDZK1IP1, TMEM45A, PAPSS2, CDH1, H1-2, PPP1R3C, ATP10D, DCN, GREM1, RAB25, LACTB2, CA12, CRABP2, SPINK1, SH3BGRL, MAOA, SCG2, SPINT2, AKR1C3

Down-regulated or lower (108):
ACOT9, ACTN1, ADORA2B, AKAP12, ALDH1A3, AMD1, ANXA3, ARG1, ARHGEF2, ARL4C, AZGP1, CCN1, CCN2, CD55, CHI3L1, CHN1, CHPT1, CRISP3, CSGALNACT1, CSNK1E, CSRP1, CST7, CXCL13, CXCL8, DDX21,
DIMT1, DKK3, DNAJA3, DUSP4, DUSP6, EFHD2, EGR1, EGR2, EGR3, EHD4, EPHA2, EREG, ERG, ETV1, F2RL1, F3, F5, FHL2, FOSL1, GAL, GALNT7, GDF15, GPM6B, GYG1, HBEGF,
HES1, HK2, HMOX2, IER2, IER3, KCNN4, KRT81, L1CAM, LIF, LRIG1, LTF, MAFF, MBP, MICAL2, MID1IP1, MUC5AC, MYC, NACC2, NKX3-1, NOP16, NOP2, NPTX1, PDE8B, PEA15, PFKP,
PHLDA1, PHLDA2, PI3, PLAT, PTN, PTPRE, RFTN1, RPL10, RPL39L, RRS1, SACS, SAT1, SFRP1, SLC1A4, SLC20A1, SMS, SMURF2, SOX9, SPRY2, SPRY4, STX1A, TACSTD2, TFAP2B, TGFB1I1, TGFBR2,
TM4SF1, TNFRSF10B, TNFRSF12A, UCK2, WDR43, WWTR1, ZEB1, ZFP36L1
